Organism: Homo sapiens
Source: KnockTF
Method: differential expression after knockdown or knockout of a transcription factor or cofactor; direction is not given

Most changed genes, in the source's order (500):
CDH1, CAPN8, KCNH3, EPS8L3, IL10, DOK7, CMKLR1, TRIM54, CAMK2B, ZP1, IGSF22, ARHGEF38, LIF, HAL, TG, DND1, CYP27A1, SLC26A8, SPMIP5, ST3GAL6, PGM5, USHBP1, NPY1R, PLA2G4C, NAGS,
FFAR2, DBIL5P2, NID2, TNNC2, DKFZp434J0226, IL34, TTC9B, KIF19, FGF8, MAGEA5P, SGMS2, CFAP95, EPHA2, GAGE12J, VWA5B2, PLEK2, NMNAT2, LDB2, SOX13, GSTT2B, LRRC24, RHBDL3, MAL2, HBB, CSF1R,
PARP8, SAMD3, IGSF9, PRSS36, EDDM3A, CHRNA6, ODAPH, NPHP1, FOXD4L5, RNASE11, GLS2, PRSS22, SHBG, CHRM3, TRIM60, ZNF365, ZNF114, CHRNG, CDH15, SLC26A5, HLA-A, SVOPL, SOX8, NIPAL4, CLEC9A,
VSIG8, ASB2, EDA2R, CYP1A1, TTLL10, TMEM121B, CRHR1, FOXP2, OXGR1, SLC39A2, PLD4, ZNF454, DTNA, BRDT, PADI3, PCLO, APCDD1L, RPL13AP20, ENTREP2, PEDS1-UBE2V1, ATP13A4, CYGB, SLC5A11, ADAMTSL3, CNTN5,
IGFALS, KCNMB4, PRRT4, MYOZ3, CXCR4, XIRP1, FAM110C, CADPS, CIMIP2B, DISP2, HAVCR1, PRTG, EFCAB5, ACSM5, LENG9, FASLG, GLRA1, GRM2, LRRC19, A1CF, IFIT1B, HPGDS, SFTPB, TPD52L3, SNHG28,
GAB4, CD14, PRODH, XKR9, PYY, CCR8, PROP1, GPBAR1, P2RX2, WNT11, KLRC4, HORMAD1, CP, FGL1, VAX2, MMP3, CALHM1, DEFB132, CHGB, GRIA2, PTGFR, WDR38, CADM3, LEP, GPR174,
KLHL30, APOF, CYP11A1, ADRA1D, H1-1, RAG2, LYZL6, MCHR1, AMIGO3, TREML1, SPEF1, CIMIP2A, SORCS2, ACOXL, NLRP3, CLDN22, CALML6, TMEM176A, LDB3, VRTN, FBLN7, TDRD10, OVCH2, TMEM212, CABP7,
IL7, SLC22A14, EGFR, ABCG4, MYO1H, MAP2, OLFM3, TOX2, IL3, NLRP7, LYNX1, PSG9, RPA4, GNA15, KLK4, CRYGN, KLKB1, SLC4A9, NPNT, PLN, CHGA, GPX1, CLDN4, SYCE1, RGS9,
ARMH3, SELENOV, TRIM9, PRAM1, SIGLEC15, SLC22A17, MMP13, GDF10, PRR5L, ACY3, MSMP, PRODH2, EBF4, CORIN, BIK, RRN3P2, C10orf90, CLEC3A, SSTR3, STON1-GTF2A1L, CABP1, PTPN3, TBX10, CXCL10, C11orf16,
SLEAR, OTOF, KLHL35, TSPAN1, COL21A1, RAPH1, GABRR2, LTF, PVRIG, PCSK1N, IL4I1, LRRN2, CAVIN3, ACTC1, TMEM184A, DNAJC5G, SLC17A3, BMP6, CCDC149, ANKRD35, ENDOU, HTR3C, LEFTY1, CPLX1, TINAGL1,
LGALS14, TNF, FBN3, KCNJ4, LOC100128398, ABCG2, YBX2, ARHGAP44, PCYT1B, CATSPER4, TTC39C, BTNL2, FRMD6, LINC02393, EPB41L3, SLC16A10, CHRNA2, RNF112, CHI3L1, MARVELD3, IGFBP3, EPHB1, VEGFD, MAB21L4, SNTG2,
CIMIP2C, TMPRSS6, TRIM40, DISP3, FNDC7, UNC80, ITGAD, SLC9A9, SLC35F1, LOC440700, CD79B, LIMCH1, MYBPC2, MACROH2A2, RSPH6A, DTX4, FAM163A, STEAP2, MUCL3, DTX3, FAM78B, H3C1, MYRIP, SLC26A9, MYRF-AS1,
CTSW, WWTR1, COL5A1, LRRC34, LCN15, ATP1A2, GSDMA, CCDC13, ACKR5, OR6K3, SLC17A2, GSTA2, ITGA10, MIA, FAM153A, PRSS30P, RUNDC3A, RIN1, NKAPL, TNIP3, ATP8B1, TRIM46, FOLR2, UGT2B15, GPIHBP1,
IQSEC3, PGC, ADCY5, APOC4, CYTL1, FAM111B, POU5F1P4, GUCA1A, ACMSD, PYY2, GGN, ARMH1, MPZL2, MGAT5B, C11orf42, PDE6G, LOC283194, LOC100131496, ADAMTS17, MARVELD2, ADAM11, FAIM2, IMPG1, NRP2, RAB9B,
MATN3, GUCY2D, POSTN, NTRK3, ADAMTS18, HABP2, GRIA4, TGFA, RHO, ALDH7A1, PEX11A, KIF5C, GPR152, PEX39, ATP5MGL, SCRT1, IL17RD, SDK1, PPP1R3A, ERG, SLCO6A1, IRGC, MYOF, DUSP6, SECTM1,
MAPK4, EVPL, IL7R, FPR2, KCNG3, UGT2B7, CES4A, NBEA, ZDHHC22, CIMAP1C, ZFP57, LILRA6, FNDC11, CYCSP52, RNF183, LENEP, FIBCD1, SEBOX, GNG3, CTNNA2, HES7, FAM170B, TMEM63C, CYP4F3, SNORA71B,
CXorf58, LRRC43, TBX3, KIF4B, PLSCR2, DCST1, KRT27, PDGFRL, FREM1, CAMK2A, FRMD3, GNRH2, RAB25, PSD3, EML1, B3GNT6, ZSCAN10, MLPH, TEKTIP1, PRDM12, ANO1, LIX1, ANGPTL7, LOC284788, OR6V1,
GPX7, TTLL9, LARGE1, ZBTB32, ARHGAP31, SARDH, PDE6A, EN2, GOLGA8IP, LDHD, FRMD4B, SLC38A3, SPATA31G1, MEIOC, SPDYE7P, GBP1, RNF222, VASH2, DNAH11, PTPN14, DUOXA1, EFNA5, RANBP3L, CABCOCO1, CGB7,
TMEM132A, SLC4A3, CYP26C1, HMOX1, NECTIN4, FMN1, NKG7, SPMIP6, COL23A1, GIMAP8, IL17REL, CLEC4A, NEBL, TMEM207, TMEFF1, C16orf86, ASCL2, GALR2, MTRNR2L8, GDF9, KCNH8, TMEM229B, MYO3A, DNASE1L3, BAIAP2L2,
REPS2, SAMD11, GALNT3, CHN1, FBXL22, CADPS2, KCNK15, TRIM39-RPP21, CCL27, CATSPER1, ATP2C2, MPP4, TFAP2C, HCK, THBS4, RBP1, F3, CHRNB4, RARRES1, SYT6, FHOD3, ADCYAP1, CACNG8, NTN3, IL24

Perturbed factor: CEBPZ (DataSet_02_176)
